Organism: Mus musculus
Source: KEA3, kinase perturbations GEO library
Content: genes that change after a single kinase is perturbed (GEO study)

Genes (256):
Atp5mj, Mir100hg, Selenoh, A130040M12Rik, Abracl, Acat2, Acot10, Acot7, Acot9, Acta1, Adam9, Ahcy, Alad, Ank, Antxr2, Anxa1, Anxa2, Aprt, Arhgdib, Arl5a, Atad3a, Atp5f1b, Atp5mc3, Atp5mk, Axl,
Bex3, Cacybp, Cap1, Capn2, Cav1, Cavin3, Ccnd1, Ccng1, Cct5, Cct6a, Cct7, Cd24a, Cdk2ap1, Cdkn1c, Cfl1, Cited2, Cks1b, Cks2, Clic1, Cnpy4, Col6a3, Copb2, Cox5a, Cox6b1, Cox7a2,
Crabp1, Ctla2a, Cxcl12, Cycs, Ddx39a, Ddx3y, Dek, Dhx15, Dpysl2, Dpysl3, Dstn, Eef1e1, Eif3a, Eloc, Emp1, Eno1b, Eno3, Erdr1x, Eva1b, F3, Fam3c, Fasn, Fdps, Fez2, Fgf7,
Fhl2, Filip1l, Fkbp1a, Flna, Flrt2, Fst, Galnt18, Gapdh, Gcsh, Glo1, Gm10268, Gm10269, Gm10293, Taf9-ps, Gm13363, Gm13430, Gm19579, GM20253, GM3601, Gm5526, Gm5805, Gm8225, Gnb1, Gng10, Gnl3,
Gpx1, Grb14, Grem2, Gsto1, H2az1, Hcfc1r1, Hdac1, H2ac23, Hmga1b, Hmga2, Hmgcs1, Hmgn1, Hnrnpa2b1, Hnrnph1, Hnrnpk, Hspb1, Hspd1, Ide, Idi1, Itgb1bp1, Ivns1abp, Lamb1, Lasp1, Ldha, Lgals1,
LOC100048552, LOC100504949, Lpp, Ltbp1, Man2a1, Map3k7cl, Mcm4, Mcm6, Mdh2, Mex3b, Mrps6, Msmo1, Msn, Mtm1, Myh9, Myl6, Myl9, Nap1l1, Ndn, Nrp1, Nsun2, Osr1, Otud6b, Paics, Pdcl3,
Pdpn, Pfn1, Pgk1, Phldb2, Pkm, Plac8, Plpp1, Polr1d, Postn, Prdx6, Prelid1, Prkar2b, Psma2, Ptges3, Ptma, Ptn, Rab6a, Ranbp1, Rbbp7, Rbmxl1, Rexo4, Rnf145, Rpa1, Rpl10, Rpl11,
Rpl14, Rpl14-ps1, Rpl17-ps10, Rpl18, Rpl19, Rpl26, Rpl27a, Rpl31-ps12, Rpl31-ps17, Rpl32, Rpl35a, Rpl36, Rpl37a, Rpl38, Rpl6, Rpl7a, Rps11, Rps15a, Rps16-ps2, Rps25, Rps27l, Rps6-ps4, Rps9, Rpsa, Rras2,
Rrm2, S100a10, S100a11, S100a4, S100a6, Samd4, Scd1, Serpinb6a, Set, Sfr1, Sgk1, Skp1, Slc25a24, Slc25a4, Slc38a4, Smim15, Snhg6, Snrpd1, Snrpd2, Snrpg, Snx17, Spcs3, Sptssa, Srsf1, Ssrp1,
Sumo2, Surf4, Tagln, Tceal8, Tceal9, Tfpi2, Thy1, Tipin, Tkt, Tll1, Tm4sf1, Tmem70, Tmsb10, Tmsb4x, Tnc, Tpi1, Tpm2, Tpm4, Tspan4, Tuba1a, Tuba1b, Tubb5, Tubb6, Txn1, Ubc,
Ugdh, Uqcrh, Vcpkmt, Ybx3, Ywhae, Ywhaq

Set: TGFBR1 ACTIVEMUTANT MOUSE GSE14523 SAMPLE 2023
